# CD1C

Organism: Homo sapiens
Source: Harmonizome dataset LINCS L1000 CMAP CRISPR Knockout Consensus Signatures
Set type: gene perturbation
Association: gene-gene associations by differential expression of gene A following perturbation of gene B
Measurement: gene expression by L1000 assay

CD1c molecule. This gene encodes a member of the CD1 family of transmembrane glycoproteins, which are structurally related to the major histocompatibility complex (MHC) proteins and form heterodimers with beta-2-microglobulin. The CD1 proteins mediate the presentation of primarily lipid and glycolipid antigens of self or microbial origin to T cells. The human genome contains five CD1 family genes organized in a cluster on chromosome 1. The CD1 family members are thought to differ in their cellular localization and specificity for particular lipid ligands. The protein encoded by this gene is broadly distributed throughout the endocytic system via a tyrosine-based motif in the cytoplasmic tail. Alternatively spliced transcript variants of this gene have been observed, but their full-length nature is not known. [provided by RefSeq, Jul 2008] (NCBI Entrez Gene Database, 911)

Increased expression (250):
XPO7, PROM1, EPCAM, RCAN1, HSPB1, HERPUD1, CHGB, NMD3, CYP1A1, HSPD1, GRAMD2B, CEMIP, ASS1, CCN2, GABRP, WDR7, DHRS2, ACTA2, CMAHP, ATF3, SNAP25, KYNU, SYT1, HSPA8, TENT5A,
TFF1, GAP43, CXCL8, NEFM, SLC5A6, GPM6B, PCSK1, SPRED2, TMT1A, LGALS13, SLC6A14, ADPRM, TUBB2A, HSP90AA1, HNMT, SH3GL2, TRIM22, ATP6V1B2, GALNT12, EXOC5, GNA13, DAZAP2, SMYD2, RARRES1, MAN1A1,
SERPINA1, SERINC1, TBC1D1, TIMM22, TNFAIP3, NFATC3, STMN2, STC1, RMND1, DNAJC12, PAN2, PHLDA1, AOX1, PEG3, VSNL1, ARHGEF3, SCAMP1, ZIC1, ABCG2, LYZ, KLF6, PRKCH, SAT1, DCTN4, GUCY2C,
SLC39A14, MT1H, MT1G, UBE2B, DDIT3, PLP1, DKK1, TUBB2B, ACTB, UQCRC2, CANX, RNASET2, SORD, SSR3, PIGP, PMAIP1, IFI44, MT1X, MED1, EBAG9, MT2A, COG7, HSP90AB1, SORL1, ERAP2,
CXCL5, MYO1C, MT1F, USP18, PFKP, TSPAN31, CD99, H2AC6, MXI1, CALB1, ALDH5A1, SMAD4, LMAN1, ISG15, TCTA, FZD3, MED6, CD55, CARMIL1, EGR1, S100B, CDC42SE1, GBP2, FLT3, SH3YL1,
ANXA2P2, B4GALT6, ME2, MSX1, HSP90B1, ABAT, SERPINA5, MCL1, LMBRD1, ZMAT3, ATG5, RNF14, CDKN1A, ATP8B4, BEX1, TMEM135, IFI44L, GDI2, NFKBIA, CTNNA2, CCT4, IFIT1, GREB1, TENM1, RGS10,
BAALC, HSPA1A, SLC39A6, GLIPR1, ID3, TAF9B, CTSB, IGFBP5, LGALS3BP, SLC35A3, CTTN, S100P, CD96, MAP1LC3B, FUT9, SLC22A4, MX1, OAS2, CCNG1, ZC3H7A, RSL1D1, HIPK3, ZFYVE21, PHF11, NR2F2,
GMDS, HSPE1, NEFH, MAB21L2, SLC15A2, KIF5C, LASP1, NAP1L2, SLC35G2, SLC4A1, YWHAH, LIPT1, CA2, LY75, SLC2A3, RBBP4, GLRX, SELENOT, CCNA2, IKZF5, C8orf33, JAK2, ASCL1, MMP12, XIC,
TSPAN7, ADM, EIF2S3, YAF2, NRN1, MARCKS, SLC25A46, ASNS, TMEM100, CAV2, ADAM28, CSTA, DNAJB9, SYNJ1, CCL20, HSPH1, STEAP1, NOLC1, MAGEA12, MKNK2, NR4A2, DCLRE1C, SRPX2, GET1, STATH,
RELB, GCH1, SELL, MPPED2, PRNP, EPS8, KDM3A, CCL14, OLFM1, UST, TRAPPC2, ARL6IP1, PIP5K1B, NPM1, ARHGEF6, R3HCC1L, DNAJC6, IRF1, SELENOP, CFAP20, BCAT1, AZIN1, SLC16A1, APLP2, MPC1

Decreased expression (248):
TPSAB1, RPS4Y1, CXCL14, HMGCS1, SFN, GPX3, RNASE1, MAP7, ALDH3A2, PTP4A3, IPO13, JCHAIN, DHCR24, HPGD, STXBP2, ADO, CALML3, P3H2, CA12, TNNT1, EIF1AY, FGFR3, KRT14, RAPSN, ABCC4,
EHD2, NXN, NNMT, FST, DEGS1, LCN2, TUBA4A, KRT6B, PPP1R3C, DSG1, NOTCH1, BCAT2, LDOC1, STAT3, KLK5, DACH1, MFAP2, SH3BGRL, FASN, CRISP3, AKR1B10, SLURP1, PLAAT3, APOD, HOPX,
GJA1, BRD4, SPON2, NBEAL2, DSC1, PDLIM5, TECR, TGFB1, CD320, KRT5, EPHX1, KRT16, FGFR1, MEIS2, PTGIS, SQLE, KRT6A, AHNAK2, HTRA1, LIMCH1, CRCT1, MLPH, FADS1, EML3, SKIC2,
FBLN2, AZGP1, PDGFRA, PERP, KCNS3, POLR2L, GPC1, CLC, CPSF4, SFTPC, GNG11, DMBT1, LORICRIN, SHB, PTK2B, MB, AKR1B1, C4BPA, RIPK4, SH3GLB2, TGM3, SFTPD, ELN, GPNMB, ZFP36L1,
LGR4, PRG2, PKP1, CACNA2D2, SCAMP4, MBL2, MYBPC2, PFKM, FSD1, CENPU, CHI3L1, INTS1, PDZK1IP1, SPRR2B, G6PD, RHOD, SPINK5, TUBA1A, GNA11, NINJ2, DDX3Y, PLBD1, PDLIM7, SAMSN1, EPHB3,
MPC2, CCL19, KDM5D, CKM, CD52, FRZB, DCAF15, TNNT3, ARHGEF4, PGRMC2, KIAA0930, FOXM1, CKAP4, GUCY1A1, TGM1, TOR1A, MN1, CTSD, PRKCZ, PLCB3, FLNC, MCUB, HLA-DQB2, TMEM259, EREG,
TSPO, CALML5, LAPTM4B, KRT8, TACC2, CELSR1, JAG2, PMP22, DES, CCND2, PLEKHM1, RXRA, MOXD1, IMPA2, PTMS, PRODH, DGKZ, ALDH3A1, DNAJA3, TSPAN4, EVPL, PKP3, LYPD3, TMEM165, CAMP,
ARG1, PPL, ITGA2B, MALL, SDS, TCF4, KRT2, BTBD2, TNK2, PNPLA6, TST, ALDH2, HSPA2, EFNB2, TYMP, SNX7, SMARCD3, PPP2R3A, DKK3, QKI, TFPI2, FZD2, DVL1, C1R, ZWINT,
TACSTD2, HDC, TMEM164, CIDEA, LTBP4, ZCCHC24, LMNB2, ANXA4, NSD2, ITGA8, SDC1, S100A2, THOC6, FARP1, PPP1R1A, LYPLA2, IVL, FKBP8, SEPTIN10, JUP, EHBP1L1, SMAD7, ABCA2, KRT1, SCGB1D2,
KANK1, TLE4, MSMO1, FDPS, TNNI2, DAPK1, LAMA5, UGT2B17, SIRT3, ARL4C, DPYSL2, TMEM158, S100A12, SPRR1A, MEGF6, TSPAN12, REC8, AMPD1, COL1A2, SLC4A2, LAMC1, CCNF, ADAM9

Link: https://ncbi.nlm.nih.gov/gene/911
